Dioxin Liver 0.03 GSE62902
Mus musculus, Enrichr library RNA-Seq Disease Gene and Drug Signatures from GEO

Study: GSE62902
Set type: genes differentially expressed between conditions of a GEO RNA-seq study
Resource: http://www.ncbi.nlm.nih.gov/geo/

Up-regulated or higher (495):
Gabarapl1, Dnajc3, Acot3, Nrep, Slc16a1, Mia3, Rpl10-ps1, Cpeb4, Hbb-bs, Tex2, Fubp1, Nav2, Mup3, Fgl1, Hspa4, Eif3c, Ly6e, Ssr1, Fga, Oat, Qsox1, Igfals, Ambp, Sdr42e1, Egfr,
Canx, Pter, Cyp4f14, Serpina1c, Cyp3a44, Cldn2, Glyat, Mob1b, Ppm1k, Rgn, Dcun1d4, Prox1, Gm28439, Abca8a, Slc35a3, Rpl7l1, Mbl2, Atp11c, Pdia4, Tfrc, Eef2, Eif4b, Alb, Depp1, Cmah,
Cyp2c70, Hectd2, C8a, Il6st, Tubb2a, Nopchap1, Tpt1-ps3, Arrdc3, Cmtm6, Cdc50a, Lifr, C4bp, Chd4, Gm4952, Eps8l2, Sec62, Ubr3, Hsp90b1, Golga4, Ranbp2, Mfsd1, Itih2, Prkar1a, Clu, Hsd17b6,
Htatip2, Cyp2e1, Mup14, Hspd1, A1cf, Usp34, Mug1, Afm, Gm42785, Amfr, Tomm70a, Cxadr, Igfbp2, Fgb, Ubb, Nucleolin, Csad, Gm42669, Clpx, Bche, Sacm1l, Itgb1, Net1, Arl5a, Papola,
Hsp90aa1, Slc38a6, Eif5, Rps7-ps3, Osbpl8, Mup9, Tab2, Crp, Macf1, Ubqln1, Hsph1, Elovl2, Cept1, Clec4f, Cfhr4, Eif4a2, Arhgap29, Cyp2j5, AI182371, Ptbp3, Fermt2, Eif4g2, C4b, Gclc, C1galt1,
Deptor, Gm10275, Atxn7l3b, Lonp2, Cyp2c69, Tlcd4, AI314180, Bltp3b, Larp4b, Trip12, Rps2, Abcd2, Slc46a3, Dnaja1, Aox3, Trf, Glud1, Rtn4, Nars1, Dhx15, Plg, Ugt2b5, Gm15542, Arl6ip1, Sel1l,
Ccnd1, Ttc39b, Akr1c6, Fgg, Cyp2c68, Hpgd, Pabpc1, Gm9800, Mtdh, Hnrnpf, Paqr9, Mmut, Ppp2r5a, Acot4, Dnajb9, Slc4a4, Gm28661, Plcxd2, Gmps, Etfdh, Pid1, Mmd, Sec63, Coq8a, Tgoln1,
Abhd2, Slc40a1, Hadha, Cp, Apon, Clock, Ghitm, Mup19, Actr2, Cbs, Spcs2, Yme1l1, Laptm4a, Cpox, Arcn1, mt-Nd1, Iigp1, Rrbp1, Tut7, Hsp90ab1, Mug7-ps, Eif1a, Cdh2, Als2, Abca8b,
Apoe, Mims1, Hook1, Hsd17b2, Acat1, Sdc1, Irgm1, Selenbp2, Rnf125, Tmem72, Bzw1, Nudt7, Selenoi, Pzp2, Cyp3a11, G6pc1, Ppp1r3b, Srsf6, Cyp2c23, Igtp, Hacl1, Itih4, Creg1, Morf4l1, Lipa,
Hectd1, Top1, Onecut1, Gm42927, Rdx, Gldc, Prpf4b, Gspt1, Nedd4, Wwc1, Dnaja2, Eif3a, Abcb11, Ces3a, Ces1c, F5, Cyp8b1, Acadsb, Gc, Cpn2, Morf4l2, Hnrnpk, Fam8a1, Cdv3, Cacul1,
Slco1a1, Aars1, Mup15, Sult2a8, Ahctf1, Zbed6, Atp2a2, Hspa9, Cyp1a1, Onecut2, Slco1b2, C9, Rnf11, Qki, Atp13a3, Hspa5, Cfh, Skp1, Wapl, Tars1, Cald1, G3bp2, Zfp36l1, Ddx17, Cert1,
Ugt2b34, Ddc, Eef1a1, Mup11, Xbp1, Vps35, Cgnl1, Cyp2c54, Osgin1, Zfp207, Serpinf2, Nrp1, Adipor2, Cyp1a2, Ugt1a1, Ctsc, Gpx1, Txnrd1, Gm6863, Nt5e, Gm45038, Rnf213, Fbp1, Ugt2a3, Baat,
Prkd3, Acnat1, Atrx, Ndfip1, Csde1, Abcc2, Tm9sf2, Slc6a6, Hnf4a, Bltp1, Mib1, Slc22a30, F13b, Gk, Igf1, Cd164, Hspa13, Tmed7, Cyp7a1, Adh4, Ccdc47, Lypla1, Gm17131, Ddx3x, Lamp2,
Serpina3k, Tcp1, Hdlbp, Ddx21, Ubc, Lpgat1, Ppp2ca, Dhrs3, Psen2, Sh3bgrl, Cyp2c50, Slmap, Insig1, Iigp1c, Ipo7, Cfhr2, Ssr3, Sppl2a, Stt3b, Cfi, Hspa8, Ccni, Mal2, Ptp4a2, Tmem59,
Mup16, Hyou1, Ddi2, Cyp2c38, Set, Ahcyl1, Rpl17-ps8, Tax1bp1, Atl3, Serpina1e, Gm10288, Mthfd1, Apcs, Usp9x, Ces3b, Cyb5b, Ugcg, Acsl1, Aplp2, Larp4, Gm17132, Iars1, Magt1, Agxt, Irgm2,
Slc22a26, Ugt2b36, Abca1, Palld, Sfpq, Idi1-ps1, Ubxn4, Stra6l, Ghr, Keg1, Socs2, Iqgap2, Kpnb1, C1ra, Chka, Prlr, Lars2, Dsg2, Fndc3a, Cyp2c29, Cyp2c40, S1pr1, Sat1, Abce1, Ttpa,
Serbp1, Acat3, Mup20, Hnrnpu, Gjb1, Cct2, Cxcl12, Cltc, Mbl1, Cd5l, Tm9sf3, Caprin1, Mtus1, Ugt2b35, Chuk, C3, Edem1, Dcun1d1, Naa50, A1bg, Rpl10-ps3, Rpl15-ps3, Helz2, Rab14, Apob,
Mlec, Itih1, Cyp2c37, Manf, Mug2, Ugt3a2, Tcea1, Ugdh, Pon1, Etf1, Gm12918, Slc17a2, Ugt2b1, Hook3, Gbp10, Serpind1, Hadhb, Abcb4, mt-Nd2, Syncrip, Ddx6, Nadk2, Nr1d1, Gclm, Csnk1a1,
Lrrc58, Mug3-ps, mt-Nd5, Acbd5, Crot, Slc16a2, Uso1, Cfb, Cfhr1, Cluh, Albfm1, Lrp1, Mreg, Ppm1b, Ahsg, Tubb4b, Hsd3b7, Elovl5, Serinc1, Eif3j2, Insig2, Rplp0, Itih3, Rab18, Crk,
Cldn1, St13, Gm37515, Hnrnpab, Sult3a1, Pdia6, Sigmar1, Nat8f2, Pdcd4, Ugt1a9, Son, Hc, Sgpl1, Pros1, Rab5a, Kyat3, Evi5, Mup1, C8b, Col14a1

Down-regulated or lower (496):
Myl6, Slc47a1, Rgs16, Rps4x, Cyp3a25, Rpl36al, Cat, Pdhb, Ndrg2, Agxt2, Usp2, Cyp2a4, Rpl17, Cyp3a41a, Lpin2, Otc, Pcbp2, Paox, Pnpla7, Serpina3m, Aldh7a1, Rpsa, Tns1, Pklr, Got1,
Col18a1, Gstm3, Haao, Mylk, Ech1, Mdh1, Luc7l2, Fam13a, Ptma, Arhgef26, Tat, Selenop, Cideb, Cdip1, Chd9, Retreg1, Sema4g, Aldh4a1, Grn, Gfra1, Ahcy, Per1, Serpinc1, Nadk, Ephx2,
Mknk2, Uroc1, Copz1, Pank1, Ndufa6, Stard10, Mdh2, Rarres2, Acacb, Tecr, Fnip2, Cers2, Ang, Asgr1, Bnip3, Fth1, Gpt2, Rorc, Fmo3, Rps17, Acaa1b, Idh1, Slc10a1, Thrsp, Fmo5,
Tmt1a, Adh1, Adk, Sds, Rps16, Slc39a14, Inmt, Cth, Ppia, Uqcrc1, Gnmt, Ces2e, Bdh1, Gm8355, Pdk2, Rapgef4, Gamt, Gpt, Cpt1a, Gys2, Asgr2, Retsat, Ahcyl, Aspg, Rps14,
Mafg, Apoc3, Rnase4, Slc25a22, Rpl35a, Qdpr, Aldh1l1, Angptl3, Nherf1, Glt1d1, Hykk, Pctp, Plin2, Uox, Gpi1, Masp2, Alad, Selenbp1, Rpl30, Gstz1, Dbi, Serpina1b, Sephs2, Pygl, Aadac,
Scp2, Ttc36, Slc25a5, Cyp2b13, Atox1, Rpl10, Fh1, Apoc2l, Fads1, Got2, H2-K1, Cox7c, Mast3, Azgp1, Cox7b, Slc37a4, Slc22a1, Gbe1, Alas1, Uba52, Apoc4, Dbp, Tef, Hmgcs2, Cyp2a22,
Ptp4a1, Ulk1, Sult2a2, Rpl15, Rpl31, Serpinf1, Shmt2, Trak1, Cox4i1, Cyb5r3, Ca3, Sdc4, Cox6b1, Rmnd5a, Tm7sf2, Acss2, Sdha, Gpam, Gapdh, mt-Nd6, Creb3l3, Nampt, Gsta3, St3gal5, Uqcrh,
Spp2, Atp5pd, Abcg8, Slc25a39, Uqcrb, Hgfac, Kmo, Hsd17b13, Atp1a1, Asl, Mttp, Me3, Tcn2, Epas1, Cyb5a, Txn2, Cfl1, Hamp, BC089597, Mt2, Sult2a5, Gstt2, Slc25a10, Slc38a4, Rpl19,
Pemt, Herpud1, Hpn, Ttc38, Ndufb9, Pgrmc1, Cox7a2, P4hb, Slc7a2, Gstm2, Decr1, mt-Co2, Ass1, Atp5mc1, Acox1, Fads2, Bkgd, Cyp2f2, F2, Ces2a, Acsl5, Noct, Gm29216, mt-Nd3, Apoa4,
Prdx6, Prodh, Gckr, Me1, Ak4, Pcyt2, Apoa5, Gpcpd1, Hpd, Serping1, Nr1d2, Gcdh, Pck1, Rps29, Tle5, Cyp4a14, Etfa, Cyp51, Cdo1, Bhmt2, Lpin1, Txn1, Ugt1a5, Ptms, Msmo1,
Cyp2d10, Gstt1, Hibadh, Tlcd1, Per3, Gpld1, Mt1, Dhcr24, Ngef, Uqcr11, Cox6c, Sdhd, Ftl1, Cps1, Aco2, Sord, Gstt3, Hgd, Chpt1, Eif1, Elovl6, Hoga1, Dhtkd1, Itm2b, Gm28438,
Aldob, Upb1, Reep6, Coxfa4, Lss, Serpina1d, C8g, Calr, Mfsd2a, Acsm3, Upp2, Ldlr, Igfbp4, Sult1a1, Atp5mc3, Rhobtb1, H3f3b, Por, Fabp1, Gls2, Slc27a5, Mup-ps16, Etnk2, Miga1, Aldh1a1,
Mup2, Abcc6, Atp5me, Srebf1, Ppara, Dgat2, Fasn, Cyc1, Rbp4, Pcbd1, Ak2, Tmbim6, Slc25a1, Mup10, Hmgb1, Hp, Khk, Cyp2d26, Uqcrq, Gsta2, Rpl11, Serpina1a, Clec2d, Dhcr7, Cyp4a10,
Kcnk5, Proc, Adh5, Echdc2, Shpk, Ttc39c, Eno1, 1600014C10Rik, Mgst1, Fdft1, Rps11, Hspb8, Abhd14b, Azin1, Acat2, GM20721, Hebp1, Ido2, Furin, Fah, Rps18, mt-Co3, Sqle, mt-Cytb, Hamp2,
Fgf1, Agt, Park7, H2-Q10, Fdps, Klf15, Fzd4, Errfi1, Fkbp5, Ces1d, Rdh9, Rps27, Sc5d, Apoa1, Abcg5, Serf2, Cyp2a12, Klf13, Acaca, Hal, Idi1, Pah, Apoc1, Pgk1, Rsrp1,
Fxyd1, mt-Nd4l, Mafb, Phlda1, Amy1, Msrb1, Mup13, Mtss1, Cox5b, Ttr, Aldh2, Rps15, Atp5pf, Slc2a2, Ndufa13, Apoh, Bckdha, Sult2a1, Bhlhe40, Saa4, Foxo3, Ddt, Stard5, Clmn, Tkt,
Cep85, Orm1, Lpcat3, Gstm6, Sfxn1, Pgm2, Slc25a47, Mat1a, Cyp17a1, Nsdhl, Slco2b1, Sdhc, Hrg, Serpina3n, Acly, Bbox1, Fau, Atp5f1a, Pcx, Atp5f1e, Rpl26, Angptl4, Ctsd, Wfdc21, Atp6-ps,
Aacs, Fbxo31, Prdx5, Rida, Wbp1l, Aass, Prdx1, Hsd11b1, Zbtb16, Tdo2, Cd36, Slc38a2, Arg1, Sult1d1, Slc29a1, Chchd2, Hs6st1, Gstm1, Nr1i3, Ciart, Pipox, Trp53inp2, Apoa2, Sar1b, Rps27a,
Dmgdh, Tpt1, Sqor, Tpi1, Pigr, Pdk1, Il1r1, Tmem205, Npc1, Cyp27a1, Naca, Cyp2d22, Ap3m1, Atp5mg, Sod1, Il6ra, Slc38a3, Tkfc, Slc26a1, Sardh, Scd1, Acaa2, Aldh1a7, Ivns1abp, Vdac1,
Rpl41, Acadvl, Papss2, Krt8, Ftcd, Glul, Coq10b, Mup18, Agmat, Pbld2, Hmgcr, Sec24a, Map2k3, Tedc2, Etfb, Gpx4, Cyp2a5, Stard4, Gne, Bhmt, Fkbp8
